Organism: Mus musculus
Source: Enrichr library SysMyo Muscle Gene Sets
Set type: genes differentially expressed in disease samples or models against controls
Resource: http://sys-myo.rhcloud.com/

Up-regulated or higher (251):
Acta1 Adamts4 Adh1 Adm Adss1 Aebp1 Aff3 Ahi1 Akap12 Akr1b8 Amy1 Angptl7 Anxa1 Anxa3 Anxa8 Aspn Axl C1ra C1s1 C3 Cadps2 Calhm5 Calhm6 Camkk2 Capg
Casp4 Ccdc3 Ccl11 Ccl2 Ccn4 Cd14 Cdc42ep3 Chad Chrdl1 Cilp Ckm Ckmt2 Clec11a Cnn2 Coch Col11a1 Col12a1 Col8a1 Col8a2 Comp Crip1 Cst3 Ctla2a Ctsh Ctsk
Cx3cl1 Cxcl16 Cyb5a Cyba Cybrd1 Cyp26a1 Cyp2j9 Dab2 Dcn Ddit4l Dkk3 Dnajc15 Dpysl3 Dram1 Dusp26 Ecrg4 Egfl6 Lbp Enc1 Enkur Eno3 Eya2 Ezr Fam107b Fam217b
Fap Fbln1 Fbln5 Fbln7 Fez2 Fgf18 Fgl2 Fhod3 Fmod Fst Fxyd5 Gadd45g Galnt15 Gas2 Gbp2 Gja1 Gng4 Gpm6b Gpnmb Gpr176 Grhpr H1f2 H2-D1 H2bc4 H6pd
Hexb Hsd17b11 Hspb8 Htatip2 Htra1 Icam1 Igfbp6 Igfbp7 Il33 Il6 Inmt Isg20 Itgb5 Itgbl1 Kera Klf2 Lcn2 Ldb3 Lepr Lgals3 Lox Loxl3 Loxl4 Lrrc75a Lrrn4cl
Mapk12 Mb Mdfic2 Mertk Mfap4 Mfge8 Mgp Mitf Mkx Mmp23 Mmp3 Mn1 Mndal Morrbid Mybpc2 Myh1 Myh4 Mylk Mylpf Myo1d Myoc Myot Naalad2 Nalcn Ndn
Neu2 Nfkbie Nkapl Nlrc5 Nox4 Nrcam Ntn4 Oasl2 Ogn Omd Oxct1 P2ry14 Pamr1 Pcdh19 Pcolce Pdgfrb Pdzrn3 Peli2 Perp Pgam2 Phf11d Pla2g5 Plekhf1 Pltp Pnp
Prelp Prg4 Procr Prpf6 Prr13 Prxl2a Psmb8 Ptgis Ptgs2 Ptx4 Pvalb Rab20 Rabac1 Rarres2 Rbm43 Rnase4 Rnf19b Rpl39l Rrad S100a13 S100a4 S100a6 Saa2 Scin Scx
Selenom Serpina3m Serpina3n Serpine2 Serpinf1 Sfrp2 Gda Slc48a1 Slco4a1 Smim3 Smpdl3a Socs3 Sod2 Sparcl1 Sphk1 St3gal1 Stat6 Steap4 Sting1 Sult1e1 Svil Synpo Tac1 Tgm2 Thbs1
Thbs4 Thsd7a Timp1 Timp3 Tlr2 Tm4sf1 Tmem119 Tmem176a Tmem176b Tmem204 Tmem45a Tmod4 Tnc Tnfaip2 Tnmd Tnnc2 Tnni2 Tnnt3 Tpm2 Trnp1 Twist1 Twist2 Uts2r Vit Vopp1
Wif1

Gene list: MGS1459 Murine satellite cells FACS purified age24mo v age2mo GSE50821
Study: GSE50821
